CPC013 MCF7 24H-BRD-U44700465-10.0
Homo sapiens, Enrichr library LINCS L1000 Chem Pert

Set type: genes differentially expressed after treatment with a drug or compound
Resource: https://clue.io/

Up-regulated or higher (27):
CLEC16A, ABHD6, USP14, CLN5, ULK2, FUS, GLO1, CRYZ, NR0B2, LMO4, EPS15, MARS1, C14orf93, CCL18, ELK4, TCTA, AURKA, NPRL3, AK2, GLI2, DUOX2, DYRK1B, LSM14A, CBLL1, CCNH,
SMNDC1, AMDHD2

Down-regulated or lower (31):
- ARHGAP29 (Rho GTPase activating protein 29)
- ATP9A (ATPase phospholipid transporting 9A)
- B3GAT3 (beta-1,3-glucuronyltransferase 3)
- CD27 (CD27 molecule)
- CD7 (CD7 molecule)
- CFLAR (CASP8 and FADD like apoptosis regulator)
- CISD1 (CDGSH iron sulfur domain 1)
- CNTLN (centlein)
- DAXX (death domain associated protein)
- DKFZP434A062 (uncharacterized LOC26102)
- DLG1 (discs large MAGUK scaffold protein 1)
- EXT2 (exostosin glycosyltransferase 2)
- FAM193B (family with sequence similarity 193 member B)
- FGF18 (fibroblast growth factor 18)
- FKBP15 (FKBP prolyl isomerase family member 15)
- FNBP1 (formin binding protein 1)
- GNAS (GNAS complex locus)
- HFE (homeostatic iron regulator)
- HOXB8 (homeobox B8)
- IGFBP1 (insulin like growth factor binding protein 1)
- KIAA0509
- ME2 (malic enzyme 2)
- MTCL1 (microtubule crosslinking factor 1)
- PAK4 (p21 (RAC1) activated kinase 4)
- PIN1 (peptidylprolyl cis/trans isomerase, NIMA-interacting 1)
- PRKACA (protein kinase cAMP-activated catalytic subunit alpha)
- PRKCI (protein kinase C iota)
- RAI14 (retinoic acid induced 14)
- STAT5B (signal transducer and activator of transcription 5B)
- TMEM109 (transmembrane protein 109)
- YRDC (yrdC N6-threonylcarbamoyltransferase domain containing)
